Organism: Homo sapiens
Source: Harmonizome dataset CM4AI KOLF21J CRISPRi Gene Perturbation Atlas
Set type: gene perturbation
Association: gene-gene perturbation associations by differential expression of gene A following perturbation of gene B
Measurement: gene expression by RNA-seq

Increased expression (186):
ZIC4, ADH1A, SCNN1G, B3GNT8, LRG1, ELOVL3, CLCNKB, PPY, ZBED6, BCAS1, LCP1, COX7B2, HORMAD1, COL19A1, RNF183, ABCA10, NHLRC1, TP63, GPR61, GBA3, HES2, EPCIP, HIC1, ITIH6, TRPV5,
UNC45B, REN, SPATS1, CD68, TTLL8, FAM167A, CFHR3, GATA5, SLC22A10, FLI1, EDAR, AKR1D1, USP26, OR52H1, OC90, C8orf48, ST18, THSD1, PON1, CLEC14A, KNG1, TBXT, FBXL8, HPR, MEOX1,
TCERG1L, RHCG, TYROBP, PTH1R, EIF2S3B, PHF24, STING1, HTD2, TMEM275, CCDC190, CFAP206, H2BW1, H2AC1, LITAFD, SPEGNB, PNMA6F, CEACAM8, C1QTNF9B, COL3A1, CBLN4, CBLN3, PRRT4, C1QTNF9, GJD4, TACR2,
C7orf57, FRK, GPR132, ROPN1, NDP, GATA1, ARMCX5-GPRASP2, GCSAM, CYLC1, LMNTD1, SPATA31H1, PANO1, CHST5, KCNK9, TM2D1, HAMP, EDN2, AQP8, HMGCS2, TCP11X2, PAGE4, CCL25, TYR, PRSS55, CYBB,
SMYD1, PLA2G4E, SLC40A1, ITGA8, PMP2, PRF1, C2CD4B, KLK11, NYX, IGIP, TTC22, TEX26, DMRTB1, GSDMA, CFB, CFI, PFN4, GPR62, SIRPG, LENEP, PTPN20, SPEF1, TPPP3, SCNN1B, LRRC3,
B4GALNT2, TOPAZ1, TPRX1, RNASEL, ICAM2, TRPM5, RNF224, OR4M2, C10orf90, ASCL5, SPNS3, NPAS4, SPINT4, SCLT1, LST1, SCN3A, AREG, PRSS21, CD22, MAPK15, ITPRID1, DKK2, COL7A1, F2RL2, SAPCD1,
DNM1L, FSD1L, MT1H, VIPR1, CNNM3, DPM3, ZNF418, ENDOG, ASNSD1, TPM1, GGCT, MBNL2, MTCH2, CRYZ, LRRC59, TMEM106B, CC2D2B, TMPRSS5, LRRC37B, IGHMBP2, TIGAR, TIMD4, ADAMTSL1, SNX13, B4GALNT3,
RAMAC, KMT2C, FKBP1A, FUT4, DPP3, MDH1B, ADM, TOX2, SHLD1, RNASEK, ARL1

Decreased expression (109):
RAB40A TAFA3 TMEM132E FGF9 GPR171 KCND3 MPP7 RASSF6 CLEC2L MS4A4E RAB36 DUSP10 AOC1 MLN RAB7B SLC37A2 LRRC8C-DT RGS7BP SRP19 PKD1L1 ENPP6 PTH2 PAX7 MFAP5 SRL
GLRA3 CPB2 WSCD2 PRSS36 PCDHB10 PPP1R3G AMDHD1 AMN C20orf204 LHFPL7 HK3 PARP3 MINDY4B AQP3 CNR2 SPACA9 SGCG GABRR3 PABPC4L DAND5 BTNL8 NENF DUSP5 RSRC2 UCMA
SNCB MRPS30 PRSS8 TNFAIP8L2-SCNM1 CCDC22 LARS1 SHC1 MPZL3 LGALS9 VWC2L RBL2 FHIP2B SNX6 PALM3 CLBA1 MAP4K3 GTF3A TIPE1 ACADS ILDR1 CDNF ANO5 CDC20 ZNF443 LRRC42
CPXM2 YARS1 MYOM1 FAM217B HOOK2 CHODL P3H3 NUP188 CABIN1 PLEKHF1 BBOF1 FAM120B CENPS LIF NPIPA5 DMPK ARID5B SYPL1 DTNB TPCN2 RAB24 CPSF3 SOCS4 SAMD3 POLB
ATP4A RAD54L2 COPB1 PLPP5 BRAP TMEM263 NEMP1 BROX TRMU

Gene set: ITPRIPL2
ITPRIP like 2 (NCBI Entrez Gene Database, 162073)
